S-Adenosyl-L-methionine (disulfate tosylate)_A-427
Homo sapiens, Harmonizome dataset Tahoe Therapeutics Tahoe 100M Perturbation Atlas

S-Adenosyl-L-methionine (disulfate tosylate) perturbation in A-427 cell line (Tahoe Therapeutics)

Set type: drug perturbation
Association: gene-drug perturbation associations by differential expression of gene following drug perturbation
Measurement: gene expression by RNA-seq

Increased expression (100):
NLGN1, PCBP2, TENM3, TRIO, LUC7L3, EIF4G1, HNRNPH1, WWOX, AGAP1, CCNL1, HUWE1, HNRNPA2B1, HSP90AB1, ZNF292, CRIM1, FXR1, DYNC1H1, SFPQ, RBM25, EIF4A2, NEBL, HSP90AA1, DDX5, ERBB4, PPP6R3,
YEATS2, MTCL1, RERE, EPHA6, CELF2, RSF1, ATP11A, CCN2, MYH9, BRD2, KDM4C, RNF213, NASP, TJP1, EZH2, CTNNB1, ANKRD36, SON, FLNA, YAP1, RBMS3, SDK1, POTEF, POLA1, WDR26,
CCSER1, HNRNPA1, AFF4, MTR, APLP2, HDAC4, HEXIM1, ANKRD11, HELZ, FHIT, FUS, EIF3A, RRM2, PCM1, SYNE2, IMMP2L, LRPPRC, GIGYF2, RUNX1, NR6A1, EIF4G2, SREK1, TBC1D5, ZNF638, AP1G1,
TRA2B, TRAPPC9, TENT4A, HNRNPC, POLR2A, SPTBN1, NCOR2, DIAPH1, RAD51B, CABIN1, ATRX, TPM3, HERC4, BABAM2, PRELID2, NSUN2, LRMDA, MYH10, XPO1, POU2F1, UBA1, EP400, TPR, CRISPLD1, PTMS

Decreased expression (100):
VIM GAPDH SEMA3A STARD4 MYL12B TMSB10 PTMA TPT1 CUBN HMGA2 ALDH1A1 IFIH1 RPS8 ANXA1 MMP12 DCBLD2 RPL26 TMEM41B RPLP0 EIF1 SERPINB2 KPNB1 TFPI CLDN1 S100A6
RASAL2 RPS3 ACTG1 SEMA3C JMJD1C PDE4D SMURF2 RPS24 GNB1 FTL SLC38A2 AREG RPL35A EHBP1 LMO7 RPL34 GNAS CALM2 TMEM123 RSL1D1 TM4SF1 MYL12A S100A10 HSPB1 RPLP1
KLF6 RACK1 ZNF804A TPI1 ANKRD12 CXADR ITGBL1 RPL11 GCG KRR1 NAP1L1 PDGFC PITPNC1 RPL12 ENO1 RPL19 ZBTB20 HSPA5 ARL6IP1 RPS12 RAB10 MDM2 BIRC2 ERRFI1 SLC38A1
RPS13 NR2F1 RPS16 TUBA1B RPS27A HSPD1 RPL37 ASPH BIRC3 CCND1 EGLN1 NDUFV2 RPS2 CDK17 RPL38 NACA SCD RPL23 ITGB1 PDE4B CCT8 BCHE NHSL1 TPM4 IL6ST
